Nonmuscle Iib Epicardial Epicardium-Derived GSE101701 1
Mus musculus, Enrichr library RNAseq Automatic GEO Signatures Mouse

Study: GSE101701
Set type: genes differentially expressed between conditions of a GEO RNA-seq study

Up-regulated or higher (250):
1110032F04Rik, 4833420G17Rik, Abat, Acaa2, Afap1l2, Agap1, Alcam, Aldh6a1, Aldoc, Anapc11, Apip, Aqp1, Arrdc3, Atp6v0a1, Auts2, B3galt1, Bace2, Bahcc1, Bbx, BC029722, Bik, Bmf, Bnc2, Btn1a1, C1qtnf1,
Casp6, Castor2, Cavin2, Cbx6, Ccdc92b, Cdca8, Cdh13, Cdk19, Cenpl, Cenpp, Cers4, Chd9, Chst2, Ckb, Clca3a1, Clmp, Clspn, Cnksr3, Cplx2, Cpz, Cracr2b, Cst3, Ctdsp1, Ctnnal1, Cyp1a1,
Depp1, Dnaaf8, Dnal1, Dnmt3a, Doc2b, Dpysl5, Dsn1, Dtx4, Ednra, Eeig1, Egfl6, Egr1, Ehd3, Ehd4, Enpep, Enpp6, Epb41l2, Etl4, Ets2, Fam221a, Fam53b, Fam78a, Fbxo2, Fgd6, Fgf23,
Fign, Fmo5, Fntb, Fryl, Ftl1-ps1, Fuz, Fzd1, Gbp7, Gcnt7, Gen1, Glod4, Gm17083, Gm7694, Gm8113, Gmpr, Gpr146, Gprc5c, H2bc13, H2bc22, H3c13, H6pd, Heph, Ifit1bl1, Ifitm2, Il11ra1,
Il34, Ipo13, Irgm2, Itpr1, Itprid2, Kalrn, Kat6b, Kcna1, Kcnb2, Kcnh3, Kcnh7, Kcnj5, Kcnq4, Kctd12b, Kif13b, Klf2, Klhl24, Lef1, Lgalsl, Lgi2, Lifr, Lpl, Lrba, Lrrn3, Madd,
Maml3, Man2a2, Map4k4, Mapk12, Mbd6, Mecp2, Mgat3, Mgp, Mims2, Mki67, Mmaa, Mrc2, mt-Co1, mt-Cytb, mt-Nd1, mt-Nd4, mt-Nd4l, mt-Nd5, Mtrnr2l7, Mylip, Mylk, Myo10, Myo18a, Nab2, Ncoa2,
Ndrg3, Nedd9, Nek5, Nfia, Nos1ap, Nrep, Nsmf, Nup85, Ogfod2, Paqr7, Paxip1, Pcdhb16, Pcgf5, Pde2a, Pdgfa, Pdgfra, Pet100, Phactr2, Phlda1, Pias3, Pik3r1, Pla2g4b, Plagl1, Plcb1, Plce1,
Plgrkt, Pnkd, Poc1a, Polr3gl, Ppargc1a, Ppfibp2, Ppp1r14c, Ppp1r3c, Prex2, Prrg3, Ptn, Pts, Pycard, Rbfox2, Rcsd1, Rnaseh2a, Rnf213, Rpgrip1l, Rtl8c, Rtn1, Rxra, Sack1b, Sav1, Sema6d, Serinc3,
Sesn1, Sfrp1, Sgpp1, Slc16a2, Slc18b1, Slc1a3, Slc25a18, Slc43a2, Slc48a1, Slfn9, Sned1, Sox5, Sp4, Spdl1, Srr, Srsf5, Ssh2, St3gal5, Stc1, Steap4, Suv39h2, Sv2c, Tgfbi, Tgfbr3, Thrb,
Tmem176a, Tmem176b, Tmem260, Tnnt2, Tns3, Tom1l2, Top1, Trabd2b, Trf, Trp53i11, Ttf2, Ttn, Unc5a, Usp2, Usp28, Vamp8, Vstm4, Wnt5a, Rad51, Zbtb20, Zcchc3, Zfp300, Zfp395, Zfp764l1, Zfp799

Down-regulated or lower (250):
Eaf1, Tbx18, Lrrn1, Popdc3, Lrrc32, Fbxo27, Ivl, Muc16, Gsto1, Tns1, Tnk2, Arsa, Plscr4, Heg1, Phldb1, Fn1, Fbln2, Flrt3, Pvr, Scel, Itgb4, Ppp1r12b, Mamdc2, Ca6, Gm12397,
Plac8, Dpp4, Msln, Ptprz1, Il1rap, Pde4dip, Ube2q2, Trim16, Krt14, Impa1, Cnnm4, Ppp2r5b, Bhlhe40, Fgd3, Dlc1, Pappa, Mmp16, Trp53bp2, Anxa3, Pdlim7, Atp13a3, Bcat1, Creb5, Mapk4, Gprc5b,
Zc3h14, Bmper, Marchf3, Spry1, Aif1l, Tnfrsf22, Tspan9, Inhbb, Nppb, Itpr3, Tnfrsf23, F3, Fam107b, Rps24, Fstl1, Cnn1, Vgll3, Gask1b, Vash2, Hs6st2, Stk38l, Vars1, Ikzf2, H60b, Tox3,
Jph1, Gabra4, Tent5a, Kif26b, Acta2, Actn1, Emx2, Fam91a1, Sfrp2, B3gnt7, Dyrk2, Shmt2, Arnt2, Prss23, Tram2, Clic4, Ndnf, Nr4a3, Jade1, Pdxdc1, Slc7a1, Slc7a3, Arhgap29, Itgb1, Akap12, Ereg,
Krt18, Plk2, Ripk2, Ntn1, Ifrd1, Cttnbp2nl, Dhrs9, Col12a1, Xirp2, Filip1l, Ccn1, Rhoc, 2900026A02Rik, Wwp1, Map6, Cav1, Flnb, Sap18b, Ccn4, Gprc5a, Cttnbp2, Fyn, Plec, Nr4a1, Col11a1,
Amotl1, Fhl1, Dlx2, Fgf16, F2rl1, Serpinb9b, Arhgdig, Shroom1, Macc1, Tmeff1, Ptgs2, Tead4, Fndc3b, Naf1, Myh9, App, Hey2, Dstn, Csrp1, P4ha1, Eya4, Sema3b, Ptp4a3, Atp2b4, Sh3kbp1,
Zyx, Ptpn14, Tspan2, Cdv3, Tpm2, Cpne7, Maea, Tpm1, Krt19, Psmd7, Uprt, Pdlim5, Frrs1, Timp1, Glipr2, Inhba, Plod3, Olr1, Lrrc59, Vat1, Gsto2, Iars1, Tbc1d2, Rnf128, Qki,
Ctdp1, Rras2, Adam9, Tnfrsf26, Hsf2, Vegfa, Nme2, Zdhhc2, Ppp4r3a, Samd8, Itga5, Serpine2, Mcam, Fgf13, Fstl4, Msn, Grem2, Rhou, Gnl2, Ifi27l2b, Rhoj, Pard6g, Ifi30, Tgif1, Crabp2,
Ddhd1, Slit2, Serpine1, Gabrb1, Rgs16, Col5a1, Kcnk1, Fibin, Nrk, Camk4, Cast, Eif3d, Adcyap1r1, Lnpep, Slc16a3, Rbm20, Odc1, Csgalnact2, Pmepa1, Epha2, Ccn2, Ptx3, Phyhd1, Medag, Slc30a4,
Sorbs1, Fetub, Gpc4, Apela, Eif6, Col8a1, Cald1, Tagln, Bend6, Fez1, Zfhx3, Trpm3, Dpysl3, Slc6a15, Pak1ip1, Slc4a7, Ackr3, Sulf1, Kctd11, Lox, Sfn, Gnb1, Thbs1, 4931414P19Rik
